Set: CRCGN015_HEPG2_48H:I07
Species: Homo sapiens
Database: Harmonizome dataset Carcinogenome Chemical Perturbation Carcinogenicity Signatures
Description: phenformin 100.46 um perturbation at 48 h in HEPG2 (Carcinogenome)
Set type: small molecule perturbation
Association: gene-small molecule perturbation associations by differential expression of gene following small molecule perturbation
Measurement: gene expression by L1000 assay

Increased expression (682):
TRIB3, FHL2, IL4R, ARHGEF2, INPP1, TRIB1, AARS1, YARS1, IER3, STX1A, SARS1, DRAP1, NANOS3, SQOR, CASC3, ZFP36, GARS1, CARS1, ATF4, FOSL1, CD55, EPHB2, SERPINE1, RBCK1, CTSL,
GRB10, LARP6, ANO10, EGR1, DUSP5, GTPBP2, SYNGAP1, WDR13, SPG21, VPS37B, EFL1, MTHFD2, RBPJ, PPP2R5E, PYGB, PRSS3, QSOX1, PRSS2, PFDN2, RALB, SLC25A24, CAMTA2, BLVRA, TAOK3, VAT1,
CLIP4, BCL10, GHR, TGFB1I1, CHIC2, ITGA5, TXNRD1, SSBP2, MGLL, LIF, KDM6B, SLC35F2, DNMBP, SPSB1, SNX11, TRIP4, CDCP1, DVL1, EIF3D, STX12, TARS1, NFIL3, S100A11, CSRNP2, VPS37C,
CCDC92, TIPARP, ST3GAL5, TOMM34, CD8A, POLD4, NDUFS2, IFRD1, SPG11, SMAGP, KIAA0513, PPARG, KLF11, GTF2E2, MICALL1, GDI1, ASNS, PFKP, NSFL1C, DSG2, SQSTM1, RAB11FIP5, RPS6KA2, TNFRSF12A, BECN1,
MYH9, MVP, PROCR, ERCC1, PHLDA2, ATP6V1E1, JOSD1, CLTB, VEGFC, PPP1R15A, IL1RAPL1, KIF21B, ANKRD27, NARS1, ADORA2B, PRAF2, GFPT1, DHRS7, LRRC8D, PLBD1, SH3GLB1, KIFAP3, CORO2B, FAF1, FAM50A,
RHOC, LETMD1, EXOC1, TMEM184B, SERPINB2, TRAF5, CSNK1E, BCL2L13, PHC2, MARS1, FAM3C, UFC1, ARHGAP22, PRSS8, BDKRB2, PRDM4, CELSR3, GBP2, PDGFA, LOC128125814, SNX6, AXL, RTCA, MAFG, ATP9A,
ACAP2, NAV3, POGK, SH3BGRL3, ITPKC, VPS8, PMAIP1, ITGB5, TRIM13, PRELID3B, IFI27, LAMB3, MACF1, ACOT9, MAPK13, CDC42EP1, PSMD2, PLEK2, B4GALT5, STXBP3, XPOT, ATP6V1F, CD9, SMTN, KIF16B,
MEAF6, STN1, EIF2B2, PDCD6IP, ATG7, CASK, HIF1A, ACTN4, TOR4A, PSEN1, PRKCD, CSNK2A2, CACNB3, ENO2, EPS8, FLOT1, ABTB2, ACTR10, DNAJB2, SERPINB8, AOC1, TMEM147, LIN37, ABCG1, MPV17L-BMERB1,
PLAUR, KLF4, PEA15, S100A6, HSPBAP1, ITGA10, NFE2L1, HAX1, MAPKAPK2, EIF4EBP1, REXO2, GBE1, PIK3CA, YEATS2, SMURF2, PCDHGA5, SH3GLB2, PPP1R13L, LHFPL2, NT5E, MYO1D, S100A14, IL15RA, DDIT4, STAT5A,
SYNGR3, TRIM8, CLIP1, FBXO28, MBOAT2, RTL8A, TRAK2, GTF2IRD1, CAMK2N1, LOXL1, SLC30A9, SRPX, FAT1, ARHGAP12, HS1BP3, B4GALT3, CHAC1, GLTP, RAB9A, EIF6, F2RL1, ZNF783, DDRGK1, WSB2, MINDY3,
RAB31, NCF2, HECTD3, TMEM51, COG5, HEBP1, TM2D1, TRIP10, ENTPD6, REPS2, NDEL1, SOX4, METTL25B, PFKM, ARL2, ADSS2, MAP7D1, BCR, RABGGTA, TTLL1, RALA, CLEC5A, RRAGD, EGR3, P2RX4,
BCL2L2, NEK7, ZFAND5, CEBPG, GATA6, ASAP2, DLGAP3, TMPRSS2, CDA, TRIM39-RPP21, PTPN12, EPHA2, SPINT1, MYO9A, SERPINB6, CYFIP1, FGF9, PLAT, WARS1, DOCK6, CDC42BPB, CDKN1C, OXTR, ADAP1, ABLIM3,
NOP53, RNF19B, NOP10, EHD2, SFXN3, ZEB2, DCAF8, RNF220, HPCAL1, LRP10, TGM5, STAT5B, SMIM5, RABGAP1L, PPP1R11, DUSP10, BABAM2, PARP6, MIDEAS, UBAP1, RHBDF1, TTC4, MNX1, SATB1, VAMP2,
OPTN, HSD3B2, ELOVL1, ADAMTS5, ISG20, CTDSPL, STK38L, KLF6, STMN2, GPR137B, ALDH1A3, PPP2R5B, CRISPLD2, PDZD8, NFKBIB, RAI14, NCKAP1, CBY1, ADAM9, ALOX5AP, FOSB, DENND4A, PINK1, IDH3B, SMG5,
KCMF1, RELA, KDM7A, ZNF133, FUT8, CD63, ALDH3B1, GPRC5A, STC1, TSPO, SHROOM2, ANGPTL4, C5AR1, EHD4, PEF1, TMSB4X, DLGAP4, GIPC1, RPH3AL, LGALS4, PARP12, EREG, RNF41, ZFAND1, CLDN7,
PDGFRA, VPS16, EHF, OTUB2, NBAS, FRY, STX8, PCDHB11, ANGPTL2, PAMR1, UPP1, MAP2K1, TIMP1, EIF4G3, FBXL7, LAD1, KLF7, RGS16, AVEN, PRSS58, CPEB1, SERPINB1, RTP4, ARHGAP24, BIK,
MX1, ZNF410, CDC42BPA, ARHGEF28, KCNK3, LOC100652777, LYST, DYNC1I2, FAR2, RAB11A, LINC02762, QTMAN, TRPV2, G0S2, DDX27, GBA1, LTBR, RUBCN, CEACAM6, RASGRP3, EPS8L3, MNT, DLST, AMPD3, EMC7,
TRAFD1, ERBIN, ABHD5, GALNT10, EPB41L3, RAB3D, RAB22A, NAMPT, PELO, WBP2, ITPR3, TERF2IP, NIBAN1, TIMP2, GABARAP, MLPH, VDR, CDR2L, ETHE1, ANKS1A, RTF2, FOXD1, EGFR, ARL8B, MOSPD1,
SHMT2, SMAD7, CLDN4, ITGA2, STX3, H2BC21, WDR1, PKN1, MTMR3, TMEM43, TRIM36, MYLIP, RUSC2, NXF3, CDKN2A, SP100, MECR, CSGALNACT2, ALDH1A2, PVALB, KDM5C, KCNH2, UBL3, GNAI1, WIPF2,
AHCYL1, HMGCL, TMEM74B, HERC3, SCG5, FUT1, SCGB1D2, NR4A2, ZSCAN9, VLDLR, CDC42EP3, BUD31, NPC1, KIF13B, ADGRF5, PRR16, KLK1, SMAD3, EPN2, LIMA1, MEAK7, MT1G, SLC3A2, RRAS, ICAM4,
MYC, CAPRIN2, MTMR11, MYO6, GADD45A, AIM2, OAS2, MSRA, DNASE1L1, CYP11A1, JUN, CERS6, SLC67A1, AKT3, PPARD, IL5, KYAT3, AMIGO2, CYP17A1, ACTR1A, RNF187, OSBPL2, KRT86, STRN4, GFPT2,
HAND1, PER1, RSPH10B2, ARHGEF5, ENPP4, TP53I3, DENND4C, BCAR3, STAM, THBD, LPXN, SUCO, DHX32, AFTPH, RLF, NUPR1, ACVR1, USP3, PHF21A, ASL, AK5, PALLD, SNED1, PLA2G1B, RRAGC,
IGFBP3, MAST2, MORC3, TSG101, BATF, FSTL3, LOC124908558, SLC17A6, DIPK1A, MINK1, CD151, STAT6, IL1B, TTLL12, TMC5, CKMT1A, TMEM265, MARK4, TPPP3, TJP1, ATXN2, ZNF358, CAP1, PARVB, DENND2A,
EMP1, CD47, IRF9, TSPAN4, ARAP2, BMPR2, JAM3, DNAJC13, RAB25, ATXN3, TUBB6, PRSS23, PACSIN2, SLC7A1, OSBPL1A, DYNC1H1, ETS2, IER2, C2CD2, NUP58, B3GNT3, MKLN1, DCP1A, WLS, CTBP2,
HTRA2, DACH1, EIF1, STXBP1, PTPN3, RCN1, POF1B, IGF2R, PADI4, CLK3, CCL8, MMP24OS, CAMK1D, CHGB, KLF9, GPN2, ACSL5, BLVRB, CDK17, REL, GBP1, RAB3IL1, TMC7, TNFRSF11A, NFKBIL1,
ITGA4, GNG12, PFKFB3, TANC2, ADAP2, TIMM9, DCTN2, CDC16, COL9A2, APH1B, GSK3B, FPR3, ADAM8, AARSD1, SUN2, AGPAT4, PLPP2, RIMBP2, MTCH1, USH1C, BMAL2, ATXN1, MBNL2, EPHB6, HDAC7,
FYCO1, ATOSB, GNL2, BDKRB1, RASSF2, PTX3, TES, SH2B3, MYOD1, ZPR1, H2BC12, MPP3, WHRN, PTK6, MAG, SERPINI2, IRF1, MST1R, YES1, RPL18, CYTH2, PSMB5, ARHGEF18, CST7, PLOD3,
GADD45B, ARSD, EDEM3, DHPS, MICAL1, ABI1, FLNC

Decreased expression (1000):
APOA2, MCM3, PLK1, APOH, BIRC5, MAD2L1, MCM10, RPS4Y1, TOP2A, ASF1B, SPC25, OIP5, ALDH1A1, CCNA2, RFC3, NCAPH, KIF20A, GINS2, KIF11, TK1, CDC20, FDFT1, EXO1, TMEM97, C5,
HADH, TTK, DHFR, FEN1, CCNB2, HMMR, KIF18A, NEK2, SPAG5, MCM5, PCNA, KIF23, CCNB1, LBR, MCM7, KIF4A, ATAD2, KIF14, CDCA3, CDC45, CHAF1A, BRCA1, ORC6, HJURP, ERCC6L,
PARPBP, ASPM, CIAPIN1, CDCA8, DLGAP5, CDK1, THAP11, LSM5, SOAT2, IL17RB, KIFC1, HAT1, SHCBP1, MYBL2, SHMT1, IDI1, CDC25C, DTL, KIF22, GINS3, FIRRM, HMGN3, ADI1, HMGCS1, TF,
CENPE, TPX2, CENPA, ZWINT, CDC6, B4GAT1, RFC2, NCAPD3, RPA3, CENPN, FANCI, PSME2, PCLAF, GINS1, NUP85, HIRIP3, ZMYM1, PUF60, WDR73, RIDA, ERI2, PYCR3, ASGR1, PRCP, MKI67,
TRIP13, HELLS, SRSF2, MCM6, NUDT1, RRM2, POLK, DBI, FBXO5, KIF18B, CENPI, VRK1, PROM1, TIMM8A, SNRPA, CPB2, CHEK1, SESN1, DUT, CASP8AP2, AURKB, TROAP, UBE2C, PROS1, PLK4,
CHAF1B, RMI1, DBF4, PNPLA3, GINS4, HSD17B7, H2AZ2, SKA1, GTPBP8, STMN1, MSH2, LIME1, H2AX, HPR, PGRMC1, BORA, MYCBP, TXNDC9, SPDL1, ITGAE, KIF15, CDKN3, GGH, EPB41L2, NASP,
DSCC1, NUSAP1, PIMREG, EZH2, CCNC, POLE3, SERPINA7, NCAPG2, PIPOX, MRPL11, EHHADH, GTSE1, CKAP2, NEIL3, MNS1, RAD51AP1, HPD, ASGR2, DHCR7, ABCG5, SETD6, KANSL1, TEDC2, CDT1, UXT,
HMGB1, PBK, SUV39H1, ZC3H3, MCM4, AUNIP, CA5A, PSRC1, AKR1D1, FANCC, LMNB1, CCL16, DEPDC1, CEBPA, POLA2, DSN1, RWDD3, FANCG, CDCA4, GAMT, PTTG1, NDC80, SERPIND1, CENPS-CORT, DNAJC9,
DTYMK, H1-10, HMGCR, SERPINC1, SNRPD3, STIL, UCHL5, RWDD2A, OSBPL11, HNRNPM, POLR2D, CCNF, PALB2, CENPU, SH3D19, MPC2, ACSM5, TRMT5, PAGR1, GCDH, SNRNP25, ABCB6, ECT2, FTCD, PDSS1,
FOXM1, MAT1A, RECQL4, ARHGAP11A, SDF2L1, TMPO, CETN3, HMGN2, RPN1, ALG5, ELOVL6, HAAO, TOPBP1, PAH, HMOX1, NUP160, AMBP, CDK2, HMGB2, GIN1, NCAPD2, NAA16, TECR, CFAP20, DONSON,
SERPINF2, BCKDHB, ZWILCH, PSMD11, FN3KRP, ETNPPL, ISOC2, KPNA2, TMEM177, PRMT7, PPIH, RACGAP1, CHCHD7, MBL2, PECR, HSPA14, CPNE2, SULT1E1, STARD7, CARHSP1, PARP1, ADH6, RRM1, SMPD4, PMPCA,
COX6C, PRPF4, SLC30A10, CENPF, SRSF3, HSD17B10, ANAPC15, PRC1, TAF9B, POLR1A, DUSP9, GCSH, ATAD5, MTTP, ACAA1, PM20D1, POLE, NAGPA, POLA1, SCD, FKBP3, LCAT, COMMD9, LMAN2L, SYNC,
MAGED1, TUBD1, HMGA2, RBBP7, EDC4, MAP4K1, PHF10, GGCT, POLD1, APOM, PSMA2, RNASE7, SLC37A4, ANP32E, LIPC, VAV3, ZNF200, ITIH3, SCML1, FAM169A, THOP1, FGA, TFDP1, CEP55, SNRPA1,
TUBA1B, DNA2, MVD, UNG, HHEX, GPAA1, RFC4, TARDBP, SRSF1, MSMO1, IARS2, HNRNPA2B1, NUP210, TIPIN, UGT2B10, SERPINA6, FAIM, DCTPP1, TOB1, S100B, ZNF207, TACC3, NDUFAF7, AGXT, NUDT13,
ADH5, COQ3, MRPL39, AP1G1, CDKN1B, SERPINA4, PDZK1, E2F8, SSR1, CEP76, TFAM, MBNL3, CDC25A, C8A, SLC38A3, RFXAP, HGD, MPC1, FBF1, BUB1, GLRX5, POLR2C, TP53RK, EIF5B, SYNCRIP,
KRABD4, NME4, BLM, PSMD10, PRPF40A, ZSCAN5A, PSMC3IP, CEP43, ARL6IP1, PTPN13, SCN1A, TCP1, CBX3, NAA40, RUVBL1, SLC27A5, ASTN2, PDIA6, PCYT2, DDX52, GPS1, QSER1, ASCC3, PMP2, CETN2,
PAICS, AHCY, TBC1D10C, CENPM, HACD2, COQ7, SLC25A1, TUBGCP5, PUS3, CENPQ, CFI, GLDC, AHSG, PDXDC1, SNX4, GALK1, RBP4, HACD3, USP1, SLC25A20, FXN, PPP1CA, SLC25A10, TMA7, MUC7,
PDF, SQLE, UNC119, CDC40, MIS12, UBA5, XPO1, NPY5R, LY86, C3, SMC4, WRAP53, SULT2A1, CFHR5, ALDH4A1, RBL1, GGCX, TRAIP, RAB33B, POLR1F, HAUS7, BET1, GPT, DDB2, ANKRD44,
ELP5, NLGN4Y, DHX29, ZNF512B, NFKBIA, GYG2, TMEM243, ACAA2, ALDH7A1, PAXIP1, CKS1B, CYP51A1, POLE2, MRPS7, SIVA1, PRPSAP1, SLC35D1, PDIA4, IVD, CTCF, FUS, SLC2A4RG, LIPT1, ATP5MF, ENY2,
CBX5, FABP1, MSH6, FANCA, POGLUT2, AGMAT, LRIG1, SERPINA10, HMGB3, SEC31B, NUP93, IL11RA, APOC3, BARD1, PDIA3, SMN2, HELZ, SURF1, GEMIN6, ITIH2, SAA4, ANAPC1, RAD51, CSAD, SRRT,
SPAST, UFM1, ANKRD49, CDO1, ACOX2, ABCC6, EMC9, ANGPTL8, GDF7, SRSF7, MRS2, ENOPH1, COX7B, ATXN7L1, SLC10A1, FAM111A, SCARA3, BANF1, KHDC4, TPGS1, CKS2, ETNK2, GAS2, SARDH, COPS7B,
CLU, ORM2, LANCL1, NHERF1, SLC17A2, FUBP1, SLC2A2, ZBTB24, HNRNPD, SF3A3, OGFOD1, NUDT9, RNASE4, ALDH5A1, DCXR, SEC61B, APOA1, RBM14-RBM4, TM7SF2, POLR2B, CHRNB1, NUP107, MLC1, TLE1, FAM120C,
JAKMIP2, MTHFD1, TXLNA, SERPINF1, NAE1, RFX7, MAGT1, MXD3, WDHD1, RAD54L, ELOVL2, MYO5C, SUZ12, DDX19A, POLD2, NPY1R, HIBCH, TCOF1, PSMB1, FZD4, ERH, SNRNP40, RPAP2, UNKL, GMPPB,
PON1, MDN1, CASP3, LCMT2, MAGED4B, PSMC3, CHRNA5, GTF2A2, C4BPB, CPVL, RFWD3, GLYAT, CDC23, NEMP1, TRIM66, GATA4, CELSR2, TRA2B, RNF139, ST20-MTHFS, TMT1A, APOC2, CEP192, FASTKD3, DAG1,
GTF2E1, SLC2A9, SLC29A2, COX11, GCHFR, NFYB, BMP4, CNNM3, NUP54, MGMT, ELSPBP1, SCML2, SORL1, NUP37, UBR7, USP22, ODAM, OPN3, DHCR24, SMARCD2, APIP, POU4F2, SDHD, SEPHS1, NR1H4,
PRKCB, SLC17A9, ATP5PF, AASS, G3BP1, ASF1A, A1CF, NXT2, SULT1A2, ZNF7, LOC112694756, DPT, EFNA1, LGR4, FBXL6, TTF2, ACADSB, CCDC15, SLC27A2, POMK, ESRP2, IGFLR1, RBM25, PRDX4, MDH1,
MAP4K4, NDUFB1, EBAG9, MCUR1, SREBF1, SAC3D1, URM1, LZTFL1, THUMPD1, FGL1, PLCXD1, HMCES, UGP2, NDUFB3, VTN, KIF2C, NUDT15, NRBP1, CCS, TSPAN6, DNMT3B, BAHCC1, LYZ, NUP62CL, CLN6,
PSMC2, CBR4, PSME1, GDPD5, PRH1, WDR76, SYNJ2BP, HTD2, MEOX1, TEFM, PPP2R1B, CPA4, PIERCE1, MCM9, POLDIP2, TTC27, ZXDC, MS4A6A, HPRT1, GALT, DACT1, UPK3A, THEM6, HSPE1, SH2B1,
DDB1, HGH1, POLR2L, UGT2B28, KDM8, AGPAT1, MIS18A, APOF, CYB5B, MREG, GEMIN2, ITM2C, CBFB, LTB, TOE1, DDX46, TGIF2, AIFM1, PGM3, MOCS2, TRIAP1, PRIM1, EML4, ATP5MC3, KANSL2,
KNG1, EXOSC9, SAFB, HSD17B8, HSPA5, TMX1, PPP4R3B, DPH2, FZD7, TTPA, ABCC2, CD99, NCOA3, SLC2A8, ANAPC2, EPCIP, GLUL, DDX5, NOL11, CALM1, CCDC69, NT5C2, UBE2G2, MTNAP1, PLG,
MTUS1, HNRNPR, UGGT1, PIGN, MSANTD2, ZBTB14, LMF2, PGAP2, LOC102724652, SRPRB, MED7, PPIB, VAMP1, AGBL5, PIK3C2A, ZNF696, KCNK10, MED4, ASB9, CLCN2, DHRS2, ATP5MC1, MCCC2, EIF2AK3, TRAT1,
HMGN1, F7, HSD17B12, COPS4, CNOT9, RECQL, TIMELESS, REEP4, PPM1D, NANS, MRPS31, WNT5A, CRYZ, CYP3A43, MAT2A, PON2, ATF7IP2, SASH3, CENPX, WDR62, MAOB, E2F1, ORC4, GPLD1, DCPH1,
COX5B, NDUFAB1, NAA15, BRCC3, USP11, CRLF1, KHK, IFT25, RCC1L, RBM4B, NUDT21, USPL1, DNAJA1, PRPSAP2, THOC1, FKTN, NDUFB11, ZNF551, THAP9, SLC67A2, CNPY3-GNMT, CYP7A1, TBPL1, NCBP1, RHBG,
PIR, NDC1, GYS2, NUCKS1, YEATS4, CHPF, SLC30A1, IREB2, PFKFB1, CCL18, SLC31A1, TTF1, SLC7A6, SAP130, HSPA1A, MYLK3, DERL2, PHKG2, SELE, PMM2, MCRS1, FGB, PCBD1, TKFC, ADD3,
ARL5A, PTCD3, EXOSC8, GARRE1, TAF9, POP7, NSDHL, MOGAT2, SEC61A1, BPIFA1, LINS1, RPUSD2, COPB1, MED23, SC5D, PRUNE1, ABCF3, SMIM8, FBXO9, JRK, KPNA3, SLC35F5, FOXRED2, IL16, XPA,
ASB7, CSTF3, LSM4, EWSR1, ALDH9A1, LDAH, PRP4K, RPL26L1, PRKAB2, SLC66A2, BLMH, RPL3L, BCLAF1, RPIA, CHURC1-FNTB, TDP1, RPS15A, MDC1, AP1AR, COQ9, PPP6C, PLP1, CPNE1, DCP2, RCC1,
SPATA6, DCLRE1B, BRINP3, HGFAC, AAAS, INCENP, NUP43, DENND1C, PEBP1, COXFA4, HNRNPA3, IL1RAP, ADGRG2, TMEM70, PPP2R3B, WBP11, HEATR3, SEC13, GSDMD, ZNF443, SEC24B, ZAP70, CACYBP, CALCA, PLA2G2D,
FGG, LSM3, ASRGL1, ARL2BP, ANG, HDAC3, HAUS6, PPIG, CRELD2, WTAP, PSMA3, F9, NUS1, MASP2, BCL7C, FKBP14, ILKAP, MAPT, XRCC3, CCNE1, GPC3, TAF5, FAM13B, HNMT, MATK,
CEP72, PYDC1, SAR1B, SMARCA1, ABCB11, GPER1, POLR2A, F13A1, PDK3, XRCC4, ZNRF2, TMEM11, GTF2H5, SUV39H2, GLE1, DCUN1D1, MOCS3, SDHAF3, ATP5MG, SELENOT, NMT1, CNOT1, HOXD13, RAB26, LTF,
ABCG2, GGNBP2, STX17, TUBA1C, PSMC5, SNRPG, ARL17B, UROS, CSPP1, IFT20, APOB, ASTE1, MFAP3, DPY19L4, MYO19, SMC5, MRPL34, MAP3K7, TIMM8B, UQCRQ, ORM1, UBFD1, TARBP2, HLF, EMC8
